Organism: Homo sapiens
Source: CM4AI KOLF21J CRISPRi Gene Perturbation Atlas, Harmonizome

Up-regulated genes (264):
AADACL3, ABI3BP, ACTA2, ACTL10, ACTR1A, ADAM20, AKT3, ALG10B, ANKRD2, ANKRD55, APOBEC4, APOF, ARHGAP6, ARHGEF10, ARHGEF7, ARL13A, ARSF, ATOH1, AZU1, BAHCC1, BARHL1, BIN3, BNC1, BTC, C1orf146,
C1orf159, C2orf80, C8orf90, CACNG7, CAPSL, CCDC154, CCDC187, CCDC78, CD1D, CD6, CDH5, CDHR4, CDKN2B, CENPX, CFAP119, CHRDL2, CLCN1, CLDN2, CLRN2, CNTN5, COL15A1, COX7B2, CPB2, CRHBP, CRYGB,
CSNK1E, CTAGE15, CTNNA1, CTSS, CTXN3, CWC22, CXCL13, CXCL17, CYP2D6, CYP4F22, CYSLTR1, DCLRE1C, DEFB131B, DIP2C, DNAAF1, DNAJC12, DNAJC5B, DOCK9, EBF2, EML2, EMX2, EPOP, EPPIN, ERICH6B, EVI2A,
FBXL17, FGR, FOXE3, FRK, FYB1, FZD1, GAN, GDF9, GFI1, GFRA3, GGN, GIPC3, GNL1, GPD1, GPR101, GREP1, GRIN1, GRINA, GRXCR1, GSC2, H1-8, H4C1, HAO2, HCRT, HES3,
HES4, HIGD1C, HLA-DMB, HSD17B13, HSPBP1, HTR6, IGFL3, IL10RA, KASH5, KCNK3, KIAA0586, KIF22, KLF4, KLK5, KRT15, LAMB3, LCAT, LCNL1, LHX3, LITAF, LPCAT2, LRRC3C, LRRC61, LRRN4, LTBP2,
LY6G6D, MAGEB1, MAGI2, MAST4, MCM3, MEN1, MET, MIER2, MILR1, MINDY4B, MIS12, MISP, MMP17, MS4A13, MTMR11, MYO18B, MYZAP, NAPG, NAPSA, NAT2, NEBL, NEK10, NEO1, NF2, NLGN4X,
NMRK2, NPAP1, NPSR1, NR0B1, ODAPH, OLIG1, OPRL1, OR11H4, OR1D2, OR2AJ1, P2RY2, PAGE4, PCDHAC2, PCDHB10, PCDHGA11, PCID2, PCK2, PDHA1, PDK4, PHF24, PHOSPHO1, PKD2L1, PLA2G5, PLCB4, PLEKHA4,
PON1, POP1, PRDM16, PRDM9, PRND, PROC, PRSS16, PSME2, PTGES3L, PTH1R, RASL10A, RBBP8, RCOR3, REN, RERGL, RMND1, RNF222, RP9, RSAD2, S100Z, SCARF1, SEC14L3, SECISBP2, SFXN5, SGCE,
SH2D6, SIGLEC7, SIGLECL1, SIX6, SLC22A24, SLC2A2, SLC2A5, SLC45A2, SLC6A13, SLC6A18, SLC6A2, SLC6A7, SLITRK1, SMLR1, SMPD1, SNTN, SNX21, SOX18, SP6, SPAG6, SPATA22, SPEF1, SRGAP3, STAP1, SZT2,
TAF1C, TBX6, TDRD10, TGM2, TGOLN2, THPO, TLR8, TM4SF19, TMEM196, TMEM204, TMEM263, TMEM87A, TMPPE, TMPRSS11A, TMX1, TOPAZ1, TP53I11, TPPP2, TRAM1L1, TRIB3, TRIM27, TRIM73, TRIML1, TSBP1, TSGA13,
TTC16, TWIST1, TXNRD2, UQCRC1, VSX2, VWC2L, WEE2, XK, ZAP70, ZC3H4, ZFP28, ZNF365, ZNF559, ZNF665

Silenced gene: RBM11
